# Alteration Folding Transposon Insertion GSE137374 1

Organism: Homo sapiens
Source: Enrichr library RNAseq Automatic GEO Signatures Human
Set type: genes differentially expressed between conditions of a GEO RNA-seq study

Up-regulated or higher (250):
TRIM24, MSL2, MT-CO2, KIF18A, FGF23, KLF12, ITGB8, ATN1, ANKRD36C, PTPN12, FGFRL1, RP1-34B20.21, BX004987.1, HNRNPH3, RP5-1021I20.4, EFCAB3, SPAG7, WDFY3, AC000041.8, HMGB1P5, CKAP2, CTCF, ADAM32, ZNF660, MT-ND3,
PTGER3, ASPM, PPFIA2, SLC52A3, MEX3A, PTMS, MFSD6, JAM2, TACC3, PHIP, RHOF, PRRC2A, STAC, SETD2, NQO1, CTNNA1, ZEB2, MT-ND2, CEP63, LRRN3, KHDRBS1, RIPOR1, MED12, SON, NOVA1,
IWS1, QSER1, NREP, RCAN3, AC005255.3, KPNA5, MT-ATP6, FSBP, ATP5F1E, CHD3, GALNT5, CDCA7, ASAP1, VWDE, FOLH1, CDH6, PLP2, PDE11A, MAST4, DSP, H3C3, GANAB, NFIC, GNAI2, MT-CO3,
SMC4, DAZAP2, KCNK2, POLR2A, CFDP1, NR1D2, NEO1, WWTR1, CDKN3, DUT, RPAP2, EDIL3, ARX, TRIP11, RTF1, SPA17, DOCK7, RPL23AP7, IQGAP1, BRD4, BMPR2, PCDHB13, FIGN, FNBP1L, EHMT1,
MKI67, PLCB1, PATL1, LRRC37A4P, FAM111B, SRRM2, MYH10, HUWE1, CDC25B, LCORL, KMT2A, TPX2, MT-ND1, MT-ND4L, EP300, FZD10, MYO5C, CENPE, MID1, CEP89, CSMD1, PCLO, RSF1, ATAT1, LMO7,
SOX2, POM121C, MAP1B, SMC1A, CUX1, PHACTR4, SLTM, ZNF860, PDLIM7, RAD21, TENM3, MT-ATP8, CYB5R3, CNTRL, JADE1, CHD2, ARID2, LGALS8, SNRPA1, TCF20, SGO2, ODF2L, RP11-2C24.9, ENO2, SHROOM1,
CSRP2, AC109486.1, APEX1, ANKRD18A, DIAPH3, CELSR1, AUTS2, SPTAN1, PBRM1, SH3BGRL, LMO4, TCEAL4, KIF4A, MAB21L3, H1-4, FOXN3, RHEBP2, STMN1, SRSF11, TPR, LRRC8C, ANP32B, SNRNP27, AC073333.1, RP11-673D15.7,
MT-CO1, PBX3, HNRNPM, SLC23A3, MTCL2, BAZ2B, MRTFB, RIPK1, AC156455.2, SRSF6, RP11-749H20.3, B3GALT2, PPP4R3B, CRMP1, CDCA2, PDS5B, GLB1L3, SLC2A3P1, REST, SPTBN1, ANKRD11, MTHFD1, CDKN2A, AC016700.6, SAP30,
MAFF, FBXW7, ZFHX3, LRRK1, TIPE1, GPR161, ST13P18, RBP1, PRRG1, RPL23A, ZBED6, PABPC4L, TRPC4, AC012513.4, CHL1, FSCN1, ACOT13, PRICKLE1, CIT, SKA2, IFT70A, ITPR3, ST8SIA2, CKAP2L, TEAD2,
ZRSR2P1, NUSAP1, DACH1, FAM184A, NAV3, RPLP1, CCN2, CREBBP, SRRM1, KNL1, CSRP1, SKAP2, REV3L, TLN1, TGFB2, FUZ, TET2, CDK5RAP2, WWC3, RTKN2, KIF23, FLOT2, SACK1A, HNRNPUL1, SMARCA4

Down-regulated or lower (250):
AAGAB, ABCB4, ABTB3, AC012314.1, AC012314.2, AC012314.3, AC012314.4, AC012314.5, AC012314.6, ACAD11, ACSL4, ADAMTS12, AKT2, ALAS1, AQP4, ARMC1, ARSJ, ASNSD1, ASTN1, ATF7IP2, ATP5MC1, ATP5MC3, ATP5MK, ATP6AP1, ATP6V1H,
ATP7B, ATRNL1, BAMBI, BCAP31, BCL2, BMP7, BRINP3, C1QBP, CACNA2D3, CCDC181, CCDC69, CCND1, CCND2, CCT4, CD70, CD99L2, CDHR1, CETN2, CGAS, CHPT1, CITED1, CKS2, CNTNAP2, COCH, COL5A2,
COLGALT1, COPRS, COX11, COX6B1, CPA2, CPED1, CSRNP3, CTB-159G17.4, CTD-2311M21.2, CYB561, DACT3, DDIT4, DPP4, DUSP9, EFHC2, EOLA2, EPCAM, EPHA3, ERH, EXOSC4, FAM124B, FASTKD2, FAT3, FCGR2A, FDX1,
FRMD4A, GABRQ, GALNT14, GALNT18, GATM, GCNT2, GFRA1, GJB6, GLYATL2, GNPDA1, H2AC15, H2BC17, H3C14, H3C15, HAUS7, HERPUD1, HIGD1A, HIKESHI, HMGB3, HOXB9, HS3ST2, HSPB8, HSPD1, IDH3G, IDI1,
IKBKG, IRAK1, ISCA1, JAKMIP2, KBTBD8, KCNQ5, LACC1, LAGE3, LAYN, LIN28A, LOC102724560, LPAR1, LPAR3, LPL, LRATD2, MAF, METTL6, MFAP2, MPP1, MRPL14, MRPL44, MRPS18B, MRPS26, MS4A2, MSMO1,
MTCP1, MTM1, MTMR1, MYBPC1, MYOM1, NALF1, NCAM2, NCR3LG1, NDUFB6, NEXMIF, NR3C1, NRIP1, NRSN1, NSDHL, OAS2, OLFML3, P2RX5, PAG1, PAK1IP1, PAK6, PAXX, PCOLCE2, PDE9A, PHKA1, PLEKHB2,
PMP22, PNP, PNPT1, POLR3G, POLRMT, PPEF2, PRELID1, PRPS1, PRPS2, PRSS35, PSMA5, PSPH, PTDSS1, PTPN22, PTPRN2, PXDN, RAB39A, RAB5IF, RGS2, RHOB, RIDA, RP11-462L8.2, RP11-640N20.1, RP5-937E21.8, RPE,
RPL10, RPL27, RPL36AL, RPL41P2, RPL7P23, RPL7P9, RPS2P5, RPS9, SAMD5, SARAF, SCN9A, SDF2L1, SDHB, SDHD, SERPINF1, SERTAD4, SETBP1, SFRP1, SFXN4, SGCZ, SLAIN1, SLC1A3, SLC25A15, SLC2A12, SLC39A14,
SLC3A2, SLC43A3, SLIRP, SLITRK5, SNU13, SNX19, SOD1, SOX8, SPCS3, SRP9P1, SRPRB, SSR4, STOM, SULF2, TAFAZZIN, TCEAL8, THBS2, TIAM1, TIMM17A, TIMMDC1, TMEM120B, TMEM134, TMEM183A, TMEM229A, TMEM47,
TMLHE, TMT1B, TNFSF9, TOMM70, TRABD2A, TRAF2, TRAPPC4, TRIAP1, TRIM71, TRIT1, UAP1, UBL4A, UCHL3, UGT3A2, UQCR10, VAMP7, VBP1, VCAM1, VDAC1, VRK1, WNT5A, XBP1, XXBAC-BPG246D15.9, ZMYND19, ZNF730

Study: GSE137374
